Gene set: Erdafitinib _PANC-1
Species: Homo sapiens
Database: Harmonizome dataset Tahoe Therapeutics Tahoe 100M Perturbation Atlas
Description: Erdafitinib perturbation in PANC-1 cell line (Tahoe Therapeutics)
Set type: drug perturbation
Association: gene-drug perturbation associations by differential expression of gene following drug perturbation
Measurement: gene expression by RNA-seq

Increased expression (100):
- HSP90AB1 (heat shock protein 90 alpha family class B member 1)
- RPS12 (ribosomal protein S12)
- RPL35A (ribosomal protein L35a)
- ENO1 (enolase 1)
- SFTPA2 (surfactant protein A2)
- RPS3 (ribosomal protein S3)
- HSP90B1 (heat shock protein 90 beta family member 1)
- RPL37A (ribosomal protein L37a)
- PABPC1 (poly(A) binding protein cytoplasmic 1)
- LDHA (lactate dehydrogenase A)
- SERPINE1 (serpin family E member 1)
- RPS16 (ribosomal protein S16)
- FTL (ferritin light chain)
- RPS8 (ribosomal protein S8)
- EEF2 (eukaryotic translation elongation factor 2)
- KCNMA1 (potassium calcium-activated channel subfamily M alpha 1)
- RPS17 (ribosomal protein S17)
- INTS6 (integrator complex subunit 6)
- RPLP1 (ribosomal protein lateral stalk subunit P1)
- PTP4A2 (protein tyrosine phosphatase 4A2)
- SET (SET nuclear proto-oncogene)
- DST (dystonin)
- RPL30 (ribosomal protein L30)
- LOC112694756 (uncharaterized LOC112694756)
- VIM (vimentin)
- MT2A (metallothionein 2A)
- UACA (uveal autoantigen with coiled-coil domains and ankyrin repeats)
- SRRM2 (serine/arginine repetitive matrix 2)
- MYH9 (myosin heavy chain 9)
- PLOD2 (procollagen-lysine,2-oxoglutarate 5-dioxygenase 2)
- EIF1 (eukaryotic translation initiation factor 1)
- EGFR (epidermal growth factor receptor)
- HNRNPA1 (heterogeneous nuclear ribonucleoprotein A1)
- RPL11 (ribosomal protein L11)
- FTH1 (ferritin heavy chain 1)
- RPL31 (ribosomal protein L31)
- YBX1 (Y-box binding protein 1)
- RPL26 (ribosomal protein L26)
- KTN1 (kinectin 1)
- HSPD1 (heat shock protein family D (Hsp60) member 1)
- PDIA3 (protein disulfide isomerase family A member 3)
- RACK1 (receptor for activated C kinase 1)
- HSP90AA1 (heat shock protein 90 alpha family class A member 1)
- RPS27 (ribosomal protein S27)
- RPL23 (ribosomal protein L23)
- APLP2 (amyloid beta precursor like protein 2)
- ZSWIM6 (zinc finger SWIM-type containing 6)
- EGR1 (early growth response 1)
- DDIT4 (DNA damage inducible transcript 4)
- EEF1G (eukaryotic translation elongation factor 1 gamma)
- PGK1 (phosphoglycerate kinase 1)
- RPL7 (ribosomal protein L7)
- PDIA6 (protein disulfide isomerase family A member 6)
- RPS27A (ribosomal protein S27a)
- GOLGB1 (golgin B1)
- RPS2 (ribosomal protein S2)
- RPL37 (ribosomal protein L37)
- EIF2S2 (eukaryotic translation initiation factor 2 subunit beta)
- HSPA9 (heat shock protein family A (Hsp70) member 9)
- RPS13 (ribosomal protein S13)
- BIRC3 (baculoviral IAP repeat containing 3)
- EIF4G1 (eukaryotic translation initiation factor 4 gamma 1)
- PKM (pyruvate kinase M1/2)
- FNDC3B (fibronectin type III domain containing 3B)
- RPS20 (ribosomal protein S20)
- RPL12 (ribosomal protein L12)
- RPS19 (ribosomal protein S19)
- HSPA5 (heat shock protein family A (Hsp70) member 5)
- ANGPTL4 (angiopoietin like 4)
- NDRG1 (N-myc downstream regulated 1)
- MORF4L2 (mortality factor 4 like 2)
- B2M (beta-2-microglobulin)
- CTBP2 (C-terminal binding protein 2)
- ZCCHC7 (zinc finger CCHC-type containing 7)
- FAT1 (FAT atypical cadherin 1)
- P4HA1 (prolyl 4-hydroxylase subunit alpha 1)
- MCL1 (MCL1 apoptosis regulator, BCL2 family member)
- SLC25A5 (solute carrier family 25 member 5)
- DNAJC5 (DnaJ heat shock protein family (Hsp40) member C5)
- NAP1L1 (nucleosome assembly protein 1 like 1)
- LRBA (LPS responsive beige-like anchor protein)
- TLN1 (talin 1)
- TMED2 (transmembrane p24 trafficking protein 2)
- ERO1A (endoplasmic reticulum oxidoreductase 1 alpha)
- CALR (calreticulin)
- HLA-A (major histocompatibility complex, class I, A)
- TPM3 (tropomyosin 3)
- IFITM3 (interferon induced transmembrane protein 3)
- EEF1D (eukaryotic translation elongation factor 1 delta)
- PCBP2 (poly(rC) binding protein 2)
- RPL9 (ribosomal protein L9)
- SPTAN1 (spectrin alpha, non-erythrocytic 1)
- MLEC (malectin)
- RPL5 (ribosomal protein L5)
- ARIH1 (ariadne RBR E3 ubiquitin protein ligase 1)
- EEF1A1 (eukaryotic translation elongation factor 1 alpha 1)
- C6orf62 (chromosome 6 open reading frame 62)
- LPP (LIM domain containing preferred translocation partner in lipoma)
- FLNB (filamin B)
- ZBTB20 (zinc finger and BTB domain containing 20)

Decreased expression (100):
- TM4SF1 (transmembrane 4 L six family member 1)
- GAPDH (glyceraldehyde-3-phosphate dehydrogenase)
- ERRFI1 (ERBB receptor feedback inhibitor 1)
- PTMA (prothymosin alpha)
- VCL (vinculin)
- AHNAK (AHNAK nucleoprotein)
- ACTN4 (actinin alpha 4)
- TBC1D8 (TBC1 domain family member 8)
- RTN4 (reticulon 4)
- AP2B1 (adaptor related protein complex 2 subunit beta 1)
- FBL (fibrillarin rRNA 2'-O-methyltransferase)
- CD44 (CD44 molecule (IN blood group))
- ITGA2 (integrin subunit alpha 2)
- WWTR1 (WW domain containing transcription regulator 1)
- NUCKS1 (nuclear casein kinase and cyclin dependent kinase substrate 1)
- AKAP12 (A-kinase anchoring protein 12)
- SEMA4B (semaphorin 4B)
- JMJD1C (jumonji domain containing 1C)
- ACTG1 (actin gamma 1)
- GCNT2 (glucosaminyl (N-acetyl) transferase 2 (I blood group))
- SPRED2 (sprouty related EVH1 domain containing 2)
- BIRC2 (baculoviral IAP repeat containing 2)
- LMNA (lamin A/C)
- SLC4A7 (solute carrier family 4 member 7)
- TMEM41B (transmembrane protein 41B)
- CDCP1 (CUB domain containing protein 1)
- ITGB1 (integrin subunit beta 1)
- DGKD (diacylglycerol kinase delta)
- TMEM123 (transmembrane protein 123)
- RAP1B (RAP1B, member of RAS oncogene family)
- NFE2L2 (NFE2 like bZIP transcription factor 2)
- CTSD (cathepsin D)
- ANLN (anillin, actin binding protein)
- PDE10A (phosphodiesterase 10A)
- DEK (DEK proto-oncogene)
- IGF2BP3 (insulin like growth factor 2 mRNA binding protein 3)
- CCND1 (cyclin D1)
- ODF2L (outer dense fiber of sperm tails 2 like)
- HNRNPL (heterogeneous nuclear ribonucleoprotein L)
- NT5E (5'-nucleotidase ecto)
- DDAH1 (dimethylarginine dimethylaminohydrolase 1)
- TXNRD1 (thioredoxin reductase 1)
- ETS2 (ETS proto-oncogene 2, transcription factor)
- FOSL1 (FOS like 1, AP-1 transcription factor subunit)
- KHDRBS1 (KH RNA binding domain containing, signal transduction associated 1)
- PLEKHG2 (pleckstrin homology and RhoGEF domain containing G2)
- FHL2 (four and a half LIM domains 2)
- SCD (stearoyl-CoA desaturase)
- SLC38A2 (solute carrier family 38 member 2)
- ATP13A3 (ATPase 13A3)
- BMAL2 (basic helix-loop-helix ARNT like 2)
- ANXA2 (annexin A2)
- NUP98 (nucleoporin 98 and 96 precursor)
- PYGB (glycogen phosphorylase B)
- VMP1 (vacuole membrane protein 1)
- AFAP1 (actin filament associated protein 1)
- OSMR (oncostatin M receptor)
- SEPTIN10 (septin 10)
- KLF6 (KLF transcription factor 6)
- UBC (ubiquitin C)
- TFPI (tissue factor pathway inhibitor)
- ANTXR2 (ANTXR cell adhesion molecule 2)
- PITPNC1 (phosphatidylinositol transfer protein cytoplasmic 1)
- GNB1 (G protein subunit beta 1)
- THOC2 (THO complex subunit 2)
- MYO10 (myosin X)
- IRF2BP2 (interferon regulatory factor 2 binding protein 2)
- IQGAP1 (IQ motif containing GTPase activating protein 1)
- CBX3 (chromobox 3)
- EIF4A1 (eukaryotic translation initiation factor 4A1)
- ZMYND8 (zinc finger MYND-type containing 8)
- SMURF1 (SMAD specific E3 ubiquitin protein ligase 1)
- WDR45B (WD repeat domain 45B)
- MAPK8 (mitogen-activated protein kinase 8)
- RHPN2 (rhophilin Rho GTPase binding protein 2)
- RBM39 (RNA binding motif protein 39)
- YBX3 (Y-box binding protein 3)
- MED13L (mediator complex subunit 13L)
- AVL9 (AVL9 cell migration associated)
- RPS24 (ribosomal protein S24)
- SMURF2 (SMAD specific E3 ubiquitin protein ligase 2)
- TPX2 (TPX2 microtubule nucleation factor)
- ANKRD28 (ankyrin repeat domain 28)
- RNF38 (ring finger protein 38)
- RASAL2 (RAS protein activator like 2)
- NCEH1 (neutral cholesterol ester hydrolase 1)
- BRWD3 (bromodomain and WD repeat domain containing 3)
- CDC42SE2 (CDC42 small effector 2)
- MCTP1 (multiple C2 and transmembrane domain containing 1)
- PDGFB (platelet derived growth factor subunit B)
- TMSB10 (thymosin beta 10)
- EIF3A (eukaryotic translation initiation factor 3 subunit A)
- KMT2A (lysine methyltransferase 2A)
- TUBB (tubulin beta class I)
- CDK19 (cyclin dependent kinase 19)
- RBM25 (RNA binding motif protein 25)
- ZNF217 (zinc finger protein 217)
- ETS1 (ETS proto-oncogene 1, transcription factor)
- CD2AP (CD2 associated protein)
- MARF1 (meiosis regulator and mRNA stability factor 1)
